# Decreased resistance to drug in CH12F3, Melphalan 1 µM

Organism: Mus musculus
Source: BioGRID ORCS
Library: CRISPRn targeted mouse library (Liu, 2020) (CRISPRn, knockout, Cas9)
Format: Pool, negative selection
Genes scored: 566
Analysis: MaGeCK
Hit criterion: Score.1 (p-Value) < 0.05 AND Score.2 (FDR) < 0.05
Study: Liu X (2020), PMID 32355287

The authors combined chemical screens using 36 DNA-damaging compounds with targeted CRISPR knockout screens focused on 414 DNA repair genes in the mouse CH12F3 lymphoma cell line.

Hits (55):
- Fancc (Fanconi anemia, complementation group C): p-Value 4.96e-06
- Fancg (Fanconi anemia, complementation group G): p-Value 4.96e-06
- Fancb (Fanconi anemia, complementation group B): p-Value 4.96e-06
- Pole2 (polymerase (DNA directed), epsilon 2 (p59 subunit)): p-Value 2.48e-05
- Nhej1 (non-homologous end joining factor 1): p-Value 2.48e-05
- Rnaseh2a (ribonuclease H2, large subunit): p-Value 3.47e-05
- Fanci (Fanconi anemia, complementation group I): p-Value 5.46e-05
- Fanca (Fanconi anemia, complementation group A): p-Value 6.45e-05
- Smc3 (structural maintenance of chromosomes 3): p-Value 6.45e-05
- Fancl (Fanconi anemia, complementation group L): p-Value 8.44e-05
- Faap100 (Fanconi anemia core complex associated protein 100): p-Value 8.44e-05
- Pcna (proliferating cell nuclear antigen): p-Value 9.43e-05
- Hspd1 (heat shock protein 1 (chaperonin)): p-Value 0.000114
- Rfwd3 (ring finger and WD repeat domain 3): p-Value 0.000134
- Abraxas1 (BRCA1 A complex subunit): p-Value 0.000134
- Fancm (Fanconi anemia, complementation group M): p-Value 0.000144
- Bccip (BRCA2 and CDKN1A interacting protein): p-Value 0.000144
- Slx1b (structure-specific endonuclease subunit SLX1B): p-Value 0.000194
- Uhrf1 (ubiquitin-like, containing PHD and RING finger domains, 1): p-Value 0.000253
- Dclre1a (DNA cross-link repair 1A): p-Value 0.000263
- Fancd2 (Fanconi anemia, complementation group D2): p-Value 0.000313
- Rtel1 (regulator of telomere elongation helicase 1): p-Value 0.000342
- STRA13: p-Value 0.000571
- Ruvbl2 (RuvB-like AAA ATPase 2): p-Value 0.000769
- Brip1 (BRCA1 interacting protein C-terminal helicase 1): p-Value 0.000789
- Ercc1 (excision repair cross-complementing rodent repair deficiency, complementation group 1): p-Value 0.000799
- Rpa3 (replication protein A3): p-Value 0.000809
- Ercc2 (excision repair cross-complementing rodent repair deficiency, complementation group 2): p-Value 0.000898
- Mcm9 (minichromosome maintenance 9 homologous recombination repair factor): p-Value 0.000918
- Atr (ataxia telangiectasia and Rad3 related): p-Value 0.00105
- Rpa1 (replication protein A1): p-Value 0.00108
- Ube2a (ubiquitin-conjugating enzyme E2A): p-Value 0.00114
- Tfrc (transferrin receptor): p-Value 0.00116
- Cdca5 (cell division cycle associated 5): p-Value 0.00126
- Ube2t (ubiquitin-conjugating enzyme E2T): p-Value 0.00132
- Lig4 (ligase IV, DNA, ATP-dependent): p-Value 0.0015
- Swi5 (SWI5 recombination repair homolog (yeast)): p-Value 0.0017
- Pole (polymerase (DNA directed), epsilon): p-Value 0.00179
- Fan1 (FANCD2/FANCI-associated nuclease 1): p-Value 0.00179
- Rev1 (REV1, DNA directed polymerase): p-Value 0.00179
- Polk (polymerase (DNA directed), kappa): p-Value 0.002
- Mtor (mechanistic target of rapamycin kinase): p-Value 0.00225
- Ube2n (ubiquitin-conjugating enzyme E2N): p-Value 0.00236
- Ino80b (INO80 complex subunit B): p-Value 0.00262
- Polq (polymerase (DNA directed), theta): p-Value 0.00281
- Ascc3 (activating signal cointegrator 1 complex subunit 3): p-Value 0.00284
- Pold1 (polymerase (DNA directed), delta 1, catalytic subunit): p-Value 0.00291
- Brcc3 (BRCA1/BRCA2-containing complex, subunit 3): p-Value 0.00345
- Hmgb1 (high mobility group box 1): p-Value 0.00347
- Fen1 (flap structure specific endonuclease 1): p-Value 0.00375
- Ercc4 (excision repair cross-complementing rodent repair deficiency, complementation group 4): p-Value 0.00394
- Ticrr (TOPBP1-interacting checkpoint and replication regulator): p-Value 0.00408
- Hinfp (histone H4 transcription factor): p-Value 0.00469
- Rad17 (RAD17 checkpoint clamp loader component): p-Value 0.00473
- Mus81 (MUS81 structure-specific endonuclease subunit): p-Value 0.0048

Cells: CH12F3 (Lymphoma Cell Line)
Setup: Drug Exposure, 12 Days, Melphalan 1 µM
Phenotype: response to chemicals
